Organism: Homo sapiens
Source: Harmonizome dataset CMAP Signatures of Differentially Expressed Genes for Small Molecules
Set type: small molecule perturbation
Association: gene-small molecule associations by differential expression of gene following small molecule perturbation
Measurement: gene expression by microarray

Increased expression (99):
- SDHB (succinate dehydrogenase complex iron sulfur subunit B)
- KCNMB1 (potassium calcium-activated channel subfamily M regulatory beta subunit 1)
- FAM131B (family with sequence similarity 131 member B)
- MCAM (melanoma cell adhesion molecule)
- EHD1 (EH domain containing 1)
- PSD4 (pleckstrin and Sec7 domain containing 4)
- TRIM46 (tripartite motif containing 46)
- RPL10 (ribosomal protein L10)
- CHAT (choline O-acetyltransferase)
- ACADS (acyl-CoA dehydrogenase short chain)
- PDLIM4 (PDZ and LIM domain 4)
- MGAT2 (alpha-1,6-mannosyl-glycoprotein 2-beta-N-acetylglucosaminyltransferase)
- SPDEF (SAM pointed domain containing ETS transcription factor)
- PDCD6 (programmed cell death 6)
- KLHL35 (kelch like family member 35)
- PCDH11X (protocadherin 11 X-linked)
- CKMT2 (creatine kinase, mitochondrial 2)
- MLXIP (MLX interacting protein)
- IGKV1D-13 (immunoglobulin kappa variable 1D-13)
- ZNF112 (zinc finger protein 112)
- SLC13A2 (solute carrier family 13 member 2)
- SETD1A (SET domain containing 1A, histone lysine methyltransferase)
- IRF2BP1 (interferon regulatory factor 2 binding protein 1)
- CLEC4A (C-type lectin domain family 4 member A)
- RYR2 (ryanodine receptor 2)
- FN1 (fibronectin 1)
- TUBA4B (tubulin alpha 4b)
- ITIH4 (inter-alpha-trypsin inhibitor heavy chain 4)
- FKBP10 (FKBP prolyl isomerase 10)
- GJD2 (gap junction protein delta 2)
- CDC42EP1 (CDC42 effector protein 1)
- S100A2 (S100 calcium binding protein A2)
- PADI3 (peptidyl arginine deiminase 3)
- OPLAH (5-oxoprolinase, ATP-hydrolysing)
- GRIN2C (glutamate ionotropic receptor NMDA type subunit 2C)
- GSTT4 (glutathione S-transferase theta 4)
- ADAM5 (ADAM metallopeptidase domain 5 (pseudogene))
- TRAV8-3 (T cell receptor alpha variable 8-3)
- NOVA2 (NOVA alternative splicing regulator 2)
- ASCL1 (achaete-scute family bHLH transcription factor 1)
- SCN8A (sodium voltage-gated channel alpha subunit 8)
- ZNF710 (zinc finger protein 710)
- CBLIF (cobalamin binding intrinsic factor)
- CACNG5 (calcium voltage-gated channel auxiliary subunit gamma 5)
- CLEC7A (C-type lectin domain containing 7A)
- MAPK8IP3 (mitogen-activated protein kinase 8 interacting protein 3)
- CD6 (CD6 molecule)
- ALK (ALK receptor tyrosine kinase)
- ANK2 (ankyrin 2)
- MYO9B (myosin IXB)
- MARK1 (microtubule affinity regulating kinase 1)
- CD72 (CD72 molecule)
- RGS12 (regulator of G protein signaling 12)
- ARID3B (AT-rich interaction domain 3B)
- BNC2 (basonuclin zinc finger protein 2)
- SIK3 (SIK family kinase 3)
- ZNF154 (zinc finger protein 154)
- GPC5 (glypican 5)
- MAP4K1 (mitogen-activated protein kinase kinase kinase kinase 1)
- HDAC7 (histone deacetylase 7)
- NEDD4L (NEDD4 like E3 ubiquitin protein ligase)
- ARHGDIG (Rho GDP dissociation inhibitor gamma)
- MPPE1 (metallophosphoesterase 1)
- NOL10 (nucleolar protein 10)
- CCDC57 (coiled-coil domain containing 57)
- ICAM1 (intercellular adhesion molecule 1)
- DGCR8 (DGCR8 microprocessor complex subunit)
- PTGIR (prostaglandin I2 receptor)
- TBX6 (T-box transcription factor 6)
- FBXO41 (F-box protein 41)
- RUNX1 (RUNX family transcription factor 1)
- MYO7A (myosin VIIA)
- IL12RB2 (interleukin 12 receptor subunit beta 2)
- TLE4 (TLE family member 4, transcriptional corepressor)
- GNAO1 (G protein subunit alpha o1)
- H1-6 (H1.6 linker histone, cluster member)
- PCDH17 (protocadherin 17)
- TRAK1 (trafficking kinesin protein 1)
- ING4 (inhibitor of growth family member 4)
- THAP3 (THAP domain containing 3)
- GLP1R (glucagon like peptide 1 receptor)
- H3C6 (H3 clustered histone 6)
- PER1 (period circadian regulator 1)
- RRBP1 (ribosome binding protein 1)
- SH3BP2 (SH3 domain binding protein 2)
- PLCB1 (phospholipase C beta 1)
- GYPB (glycophorin B (MNS blood group))
- MYCN (MYCN proto-oncogene, bHLH transcription factor)
- TDRKH (tudor and KH domain containing)
- ADAM28 (ADAM metallopeptidase domain 28)
- CASP1 (caspase 1)
- SLC6A9 (solute carrier family 6 member 9)
- ARHGAP44 (Rho GTPase activating protein 44)
- SLC24A2 (solute carrier family 24 member 2)
- CCDC9 (coiled-coil domain containing 9)
- HAP1 (huntingtin associated protein 1)
- TNK2 (tyrosine kinase non receptor 2)
- KPNA5 (karyopherin subunit alpha 5)
- CTSZ (cathepsin Z)

Decreased expression (100):
ABHD17B, ACBD4, ACSF2, ACTG2, ADM, ANKFY1, ARHGEF26, ARHGEF6, AXIN1, BMP4, C22orf46P, CAMK1, CAMKV, CARD8, CBX8, CDK3, CLCN6, CYP1A1, CYP26A1, DNAJC28, DSCAM, DYRK3, DYSF, ELAVL3, EXOC6B,
FCHO1, FGF4, FGGY, FOXN2, GNA12, GNG7, GPX1, GRAMD4, GRB7, HIVEP3, IDI2-AS1, IFT140, IL15RA, IL4R, ITGA10, ITGA5, ITPKB, KBTBD11, KCNS1, KIF13A, KRT83, LDHB, LPCAT3, LRRC20, LYZ,
LZTFL1, MICOS10P1, MPO, MSI1, MTNAP1, MUC3A, MYL5, NFKBIL1, NIPAL2, NNAT, NPIPB3, NRSN2, NXPH4, PACS1, PDK1, PLEKHA6, PLEKHO2, POLL, PPP2R3B, PTK6, RAD54L2, RCAN3, RCOR3, RELN, RNF121,
RNF122, RNF126P1, RNF39, RPH3AL, RPL10L, SCAMP5, SIRT6, SLC22A14, SLC44A1, SND1-IT1, SUN2, TAOK1, TFAP4, TRAIP, TWSG1, UBXN6, VEGFB, WDCP, WDR25, WNT10B, ZC3H3, ZNF324, ZNF329, ZNF35, ZNF365

Gene list: praziquantel-3189
